Organism: Homo sapiens
Source: Harmonizome dataset Carcinogenome Chemical Perturbation Carcinogenicity Signatures
Set type: small molecule perturbation
Association: gene-small molecule perturbation associations by differential expression of gene following small molecule perturbation
Measurement: gene expression by L1000 assay

Increased expression (25):
- ACAA1 (acetyl-CoA acyltransferase 1)
- MMP1 (matrix metallopeptidase 1)
- GET1 (guided entry of tail-anchored proteins factor 1)
- DENND2D (DENN domain containing 2D)
- CHN1 (chimerin 1)
- MCUR1 (mitochondrial calcium uniporter regulator 1)
- SLC25A13 (solute carrier family 25 member 13)
- CCNA1 (cyclin A1)
- CHAC1 (ChaC glutathione specific gamma-glutamylcyclotransferase 1)
- ENOPH1 (enolase-phosphatase 1)
- ENOSF1 (enolase superfamily member 1)
- MMP2 (matrix metallopeptidase 2)
- PIH1D1 (PIH1 domain containing 1)
- LSR (lipolysis stimulated lipoprotein receptor)
- NR1H2 (nuclear receptor subfamily 1 group H member 2)
- H2AZ2 (H2A.Z variant histone 2)
- TIMM22 (translocase of inner mitochondrial membrane 22)
- NOP14 (NOP14 nucleolar protein)
- EMC6 (ER membrane protein complex subunit 6)
- RPS6KA1 (ribosomal protein S6 kinase A1)
- TGFB3 (transforming growth factor beta 3)
- PAK1IP1 (PAK1 interacting protein 1)
- G0S2 (G0/G1 switch 2)
- TBC1D31 (TBC1 domain family member 31)
- SYNGR3 (synaptogyrin 3)

Decreased expression (27):
- STXBP2 (syntaxin binding protein 2)
- MTERF3 (mitochondrial transcription termination factor 3)
- MAP4K4 (mitogen-activated protein kinase kinase kinase kinase 4)
- RPS5 (ribosomal protein S5)
- PRCP (prolylcarboxypeptidase)
- ILK (integrin linked kinase)
- DRC4 (dynein regulatory complex subunit 4)
- POGLUT1 (protein O-glucosyltransferase 1)
- BCORL1 (BCL6 corepressor like 1)
- APOD (apolipoprotein D)
- OR10H1 (olfactory receptor family 10 subfamily H member 1)
- MUC5B (mucin 5B, oligomeric mucus/gel-forming)
- CYP2W1 (cytochrome P450 family 2 subfamily W member 1)
- RPL10A (ribosomal protein L10a)
- UBA52 (ubiquitin A-52 residue ribosomal protein fusion product 1)
- CSNK1A1 (casein kinase 1 alpha 1)
- ZNF638 (zinc finger protein 638)
- EEF1B2 (eukaryotic translation elongation factor 1 beta 2)
- STX1A (syntaxin 1A)
- NGB (neuroglobin)
- TXNRD3 (thioredoxin reductase 3)
- ZNF358 (zinc finger protein 358)
- PADI2 (peptidyl arginine deiminase 2)
- RPL29 (ribosomal protein L29)
- LILRA4 (leukocyte immunoglobulin like receptor A4)
- OR1F1 (olfactory receptor family 1 subfamily F member 1)
- TRPM2 (transient receptor potential cation channel subfamily M member 2)

Set: CRCGN015_MCF10A.TP53.M_24H:N17
1,2-epoxybutane 32.43 um perturbation at 24 h in MCF10A.TP53.M (Carcinogenome)
